# NEUREGULIN

Organism: Rattus norvegicus
Source: PTMsigDB
Category: sites that change under a treatment, curated by PhosphoSitePlus

Proteins with sites that go up (3):
- Mapk1 (mitogen activated protein kinase 1): T183 up; Y185 up; PMID 19060905, 19010331
- Mapk3 (mitogen activated protein kinase 3): T203 up; Y205 up; PMID 19060905, 19010331
- P06494: Y1250 up
